Organism: Homo sapiens
Source: Harmonizome dataset LINCS L1000 CMAP Chemical Perturbation Consensus Signatures
Set type: small molecule perturbation
Association: gene-small molecule associations by differential expression of gene following small molecule perturbation
Measurement: gene expression by L1000 assay

Increased expression (271):
NKX3-2, CD1E, GRHPR, GLIPR1, PDE8B, HDAC2, CSTF2, DHX35, TZMP1, IL11, SLC5A6, TXN2, PPP2CB, CAB39, CLDN7, SHQ1, KHSRP, TTLL4, SCG5, TSHR, DGKG, HOXA2, TREH, CBLIF, ART3,
B4GALT1, GDF9, NFE2L2, INA, RBX1, FYB1, NRAP, ST3GAL5, NDUFB6, CHST11, CSTA, HDHD5, NAGLU, COX17, CDK5, USH2A, BCL11B, MRPS18B, DLG2, RSPH14, CXCR5, LIPF, GZMM, FRS3, SERTAD3,
SCN4A, LYST, P2RX6, KLHDC3, DHX32, SELENOW, ATP4B, ARSB, CNNM1, BTF3P11, GPR63, HMGCR, NAA11, AOAH, CAPZB, FOXF1, LTB, GALE, SRF, GKN1, ABHD17A, PPWD1, HTRA1, MED20, FKBPL,
MTARC1, TPM1, ACTG2, DLX4, TIMP3, CSDE1, CD33, CAMK1G, MRPL35, MRPL40, DPM3, GALNT3, NEB, GABRP, ATP2C1, SEPHS1, HRH4, CLTCL1, PTPN22, FGL2, SPHK1, COL9A3, IGFBP3, NDN, MRPS18A,
SUPT4H1, CD68, ATP1B4, ERCC6L, APOC1, SSBP2, SNRPF, RXRG, PPP3R1, PITX1, NDUFB4, LYZ, POLR1C, PDK2, CERT1, ANKRD2, UFC1, POLB, EYA4, CRYBA1, SMYD3, GRAP2, ADSL, OTUB1, DUOX2,
CENPM, FIRRM, CISD1, MCM10, IGSF6, TREML2, MAN1A2, S100A8, FZD7, TG, CD1B, KCNH1, RANBP1, ATRAID, CLIC1, MOCS2, DERA, HAX1, DIDO1, JCHAIN, LZTFL1, HIRA, NME8, ACTN3, CA14,
TPD52L2, ZNF395, H1-10, SNU13, UCP1, NCR3, CPN1, MYOC, DRC9, CCR3, NDUFB2, GABRB1, ABT1, MAP3K1, PCSK2, CXCR2, BARX1, MRGBP, SOX14, SNTG2, DSN1, DGCR11, PDE1B, SRP14, SLC8A1,
PENK, REG1A, GGTLC2, CPVL, KLRG1, IFT27, MYO7A, SERPINB2, DCTN3, NECAP2, RBFOX2, FST, NDUFB8, VNN2, MAPK14, MGAT4C, STAMBP, CCDC88C, PSMA7, UCK2, CUL2, SLC29A1, TFDP2, EPHX2, SNRNP40,
ATP4A, MYL6, TUBGCP2, AGPAT1, KREMEN2, EIF3L, GNB3, TENM1, PDSS1, CERK, MAK16, NCAPH2, TLR8, GAST, FGF14, CACNG2, PALLD, TTLL12, H1-2, DNAL4, LCK, LINC00939, PACC1, PTMA, PREB,
KRT24, ENSA, RPS6KA6, MRPL11, CEBPD, CHMP5, KPNA6, PRDX3, DRD5, PSMB9, RIPK4, MOK, DDX47, PPP1R2C, SLC35A1, NELFE, IL33, CRX, MAGEA8, RTF2, PDE5A, SSX2IP, MMP3, PPM1E, TBCC,
CD3D, CSF3R, LRAT, ADAMDEC1, PTPRCAP, CABP2, PSRC1, ANXA1, H2BC21, YTHDF1, ANAPC13, CCNB1, LGALS2, MAGEC3, HBZ, EVI2A, TRMT112, MPHOSPH6, SIGLEC7, SRPK3, CDC27

Decreased expression (238):
NUP210, MAPK13, IL20RA, PTDSS1, HP, ASTN2, LAMA3, LAMA2, PGRMC1, ZNF337, ADAM17, ATP6V1B1, LRRC8E, TMEM50A, GPR143, ZNF443, TANC2, RAB17, IFNAR2, SPON1, ALG13, SERPINA5, CD70, PAEP, TRAPPC2,
TERF1, ZNF623, AREL1, ANOS1, CHSY1, SPAG1, ZNF112, SGPL1, RNF19A, LAMC2, NPIPB3, NCALD, FMR1, AVIL, HSPA4L, TP53BP1, PRKD2, CH25H, KHDRBS3, GUCY1A2, ENTPD6, L2HGDH, ADAMTS3, SEMA3G, TLK1,
FZD5, BICD1, TBXA2R, CMTM6, DHRS7, LRRC32, ELF4, ALDH5A1, CACNA1D, PLLP, SETD5, KLK11, TNFSF14, SEPHS2, ZNF195, RBBP8, BRINP2, LACTB2, IRS1, TTC39A, MORC4, VPS26A, LEF1, TRIM66, OXCT1,
CREBBP, RCBTB1, EBNA1BP2, SLC39A8, TCIM, MTDH, NFIB, HIVEP2, SPAG4, AKT1, KIF3A, OPA3, ZNF587, CPNE3, PTPN3, FKTN, FOXN3, PLXNB1, S1PR1, SIN3B, GAREM1, JADE3, CTTN, DEFB1, ZNF14,
TRIM5, CUEDC1, IQSEC1, DENR, TIE1, KCNMB3, LPGAT1, SZT2, PDCL, NUP62, BAZ2A, RPAP2, SIAH1, SCNN1A, YEATS2, PLPPR4, KIF5A, CPSF6, ITIH5, SOX12, USP22, RAI2, PABPC3, WBP4, NOS1AP,
LYPD1, KLHL28, SLC67A1, SHC3, PEG10, PRKD1, HOXD1, GPR157, MOCS1, PTGER4, NPAS2, SIM1, IRAK1, WHRN, PKD2, VPREB1, HLX, KLK10, TRIM22, MPZL1, SHB, ZNF493, EMX2, HIF1AN, IFT22,
GAL3ST4, GCNT3, CSNK2A1, RALGPS1, TENM4, RALA, PPP3CC, PLOD3, PLCB1, METTL2B, RNF4, LZTS3, DNAJC16, SHANK2, CASK, TYK2, CTR9, THSD7A, ALDH7A1, CLIP2, PIGZ, SLC48A1, FRMD4B, GAB2, BHLHE41,
SH3PXD2A, CX3CL1, SEC24C, AKAP10, KDM4B, CELSR2, MMRN2, CCDC22, APOLD1, IGF1, PIEZO2, TOP2B, CDS2, GARRE1, ARHGEF15, TRIM62, FXYD2, IRGQ, HSPA12A, ME3, AQP5, FANCA, APOL2, ZNF419, PATJ,
GSDME, FBXW12, PLEKHG3, FHOD3, L3MBTL1, RRAGC, WWP1, RASSF7, STK3, TRH, SDHA, HYAL4, RTRAF, KLHL27, RUFY2, DCUN1D1, RPGRIP1L, DDRGK1, WT1, FGFR1, NECTIN2, BCL2L2, SFPQ, SLC35E1, CLOCK,
SAP30L-AS1, SMC1A, SUZ12, OSBPL3, PALMD, ZNF529, FOSL2, EMC2, GALNT6, POMT2, RAB14, CAMLG, RDH14

Gene set: BRD-K06094529
